# CPC001 VCAP 24H-mammea a/ba + a/bb-10.0

Organism: Homo sapiens
Source: Enrichr library LINCS L1000 Chem Pert
Set type: genes differentially expressed after treatment with a drug or compound
Resource: https://clue.io/

Up-regulated or higher (6):
BMP2K, CD55, GHR, GRN, NFX1, RECK

Down-regulated or lower (9):
- BEST2 (bestrophin 2)
- CMAS (cytidine monophosphate N-acetylneuraminic acid synthetase)
- HAX1 (HCLS1 associated protein X-1)
- HTR5A (5-hydroxytryptamine receptor 5A)
- IL16 (interleukin 16)
- INTS9 (integrator complex subunit 9)
- ITSN1 (intersectin 1)
- KIF18B (kinesin family member 18B)
- OAT (ornithine aminotransferase)
